Organism: Homo sapiens
Source: Harmonizome dataset NIBR DRUG-seq U2OS MoA Box Gene Expression Profiles
Set type: drug perturbation
Association: gene-drug perturbation associations by differential expression of gene following drug perturbation
Measurement: gene expression by RNA-seq

Increased expression (5):
- TMEM258 (transmembrane protein 258)
- APRT (adenine phosphoribosyltransferase)
- PHPT1 (phosphohistidine phosphatase 1)
- RPS15 (ribosomal protein S15)
- RPS27 (ribosomal protein S27)

Decreased expression (1):
- SVBP (small vasohibin binding protein)

Gene set: AD-38-OG44_1uM
Dose=1uM, Bempedoic Acid, ATP citrate lyase inhibitor targeting ACLY (Novartis, 10472693)
Link: https://pubchem.ncbi.nlm.nih.gov/compound/10472693
